# Maintenance States Honeybee Royalactin GSE81799 1

Organism: Mus musculus
Source: Enrichr library RNAseq Automatic GEO Signatures Mouse
Set type: genes differentially expressed between conditions of a GEO RNA-seq study

Up-regulated or higher (250):
Gtsf1l, Calcoco2, Ephx2, Phf11d, Clstn3, Mycn, Klf4, Exoc3l, Tek, Slc29a1, Gm14325, Sod2, Spp1, Tex14, Pnp, Lyst, Mreg, Sall1, CAAA01093181.2, Dennd2c, Tet2, Adam23, Pdlim1, Ung, Zyg11a,
H2-M5, Tmem39a, Dlc1, Fhod3, Usp28, Dtwd2, Gm14401, Pakap, Ryr2, Ecsit, Cnst, Ooep, Prune2, Kcnk5, Fbxo15, Cggbp1, Frrs1, Mybl2, Trip12, Mylpf, Dmtn, Sema4b, Rigi, Adgre5, Pltp,
Hck, Brca1, Zfp42, Glb1, Cd84, Mov10, Lima1, Alg13, Slc25a36, Zmat4, Rps19-ps6, C2cd5, Scpep1, Jarid2, Flcn, Upp1, Esrrb, Mok, Prx, Dpysl3, Jam2, Ankrd35, Kat6b, Fn1, Ifitm1,
Fblim1, Pitpnc1, Hmces, Faap100, Abcg1, Kat2b, Bnc2, Epha2, Fzd5, Cobl, Tdh, Stat3, Mcf2, Sgk1, Macroh2a1, Triml1, Zfp981, Klf2, Tcl1, Liph, Jade1, Tbc1d13, Mpdu1, Pecam1, Stk38,
Gm15801, Dhx40, Helb, Ttc39b, Bdh2, Slc28a1, Ulk1, Myo10, Setx, Porcn, Hdac6, Wdtc1, Slc39a14, Cyb5r3, Mib2, Ntn1, Lrrc34, Inpp5d, Morc1, Pcx, Galnt6, Nod1, Ncoa3, Styxl2, Rcor2,
Zfp459, Rarg, Tns3, Usp48, Spry4, Cnpy1, Stmn1, Zfp740, Bicral, Dnajc6, Ap4m1, Rnf125, Zfp59, Pald1, Rpl39l, Cep70, Zfp57, Rtel1, Tdrd12, Triml2, Msh6, Evc, Pex5, Cdyl2, Gfpt2,
D1Pas1, Mymx, Phyh, Zbtb8a, Lrrc2, Gprasp2, Gnpda1, Ssx2ip, Mep1b, Dnah8, Cgnl1, Sox2, Gm28539, Dock5, Epop, Nr0b1, Dhx16, Hormad1, Prune1, Enah, Lefty2, Klhl13, Gpa33, Nfatc2ip, Nr5a2,
Ech1, Mindy1, Tfap2c, Txnip, Chtf18, Dock6, Zfp532, Gm10157, Zfp710, Nid1, Gm8783, Mllt6, Tet1, Abcc5, Morc3, Dnmt3l, Ptch2, Zfp516, Trim2, Mt1, Hsd17b14, Tfcp2l1, Kdm3a, Dgkh, Nlrp4f,
Hhip, Ptprk, Mfge8, Etnk1, Wdr41, Hsf2bp, AU018091, Zeb1, Apoa2, Ptch1, Calcoco1, Pias2, Dnajc16, Chchd10, Cemip2, Gm14443, Gstp2, Ubxn2a, Epas1, Manba, Actn3, D16Ertd472e, Zmym3, Zfp819, Rinl,
Enox1, Trh, Ttn, Dppa4, Plpp3, Tmc6, Kank3, Tenm4, Twf2, Epha4, Lifr, Gm14412, Trap1a, Mical1, Tle4, Als2cl, Gm10778, Slc37a1, Rfx2, Cenpm, Rpp25, Lefty1, Psma8, Pfkp, Gm5884

Down-regulated or lower (250):
Abracl, Acta2, Adamts15, Adgrl2, Ahr, AI314180, Alox15, Amfr, Amot, Amotl2, Anxa3, Ar, Arhgap10, Arl4c, Atp6-ps, Atrnl1, B2m, B4galt4, Bahcc1, Bcar1, Bcl2, Bcorl1, Bex1, Bscl2, Ca2,
Ca4, Cald1, Camk2d, Ccn1, Ccne2, Cd63, Cdc50b, Ces5a, Chst15, Cldn6, Cldn7, Clip1, Cnn1, Cnn2, Colec12, Csrp1, Cst3, Cthrc1, Cxadr, Cyfip2, Cysltr1, Dab1, Dlx6, Dok2, Dtx4,
Dusp3, Dusp6, Efemp1, Emb, Epha1, Fabp5, Fermt1, Fgf13, Fgf5, Fgfbp1, Flg, Fhl3, Fign, Fndc3c1, Frmd4b, Gadd45b, Galnt3, Gatm, Ghr, Gm10222, Gm10409, GM10721, Gm14308, Gm15459, Gm18588,
Gm20431, Gm28437, Gm3020, Gm3636, GM42742, Gm45062, Gm5561, Gm7332, Gnas, Gng10, Gng2, Gpc6, Gprc5c, Gpx8, Gria4, Grip1, Grip2, Gstm5, H1f0, H1f4, H2ac7, H2bc26, H4c2, H4c3, Has2,
Hdgfl3, Hdx, Hecw2, Hmga2, Hmgn3, Cpd, Id1, Igfbp3, Ilk, Irf6, Irs2, Itga3, Itgb1, Itm2a, Jakmip2, Jph1, Jun, Kcnj3, Kcnk1, Kif1a, Kif21a, Klf6, Krcc1, Krt18, Krt8,
L3mbtl3, Larp7, Lars2, Lgals1, Lhfpl4, Limd2, Lmo4, Lpar4, Lpp, Lratd2, Lrp2, Lrrk2, Lztr1, Map3k15, Marcks, Meioc, Met, Mfap3l, Mlf1, Mme, Moxd1, Mpdz, Mrpl23, Msl3, mt-Co2,
Mtrnr2l7, Myadm, Myl9, Nefl, Nefm, Nenf, Nes, Nuak1, Nudt11, Ogfrl1, Pawr, Pcdh18, Pdlim3, Pdlim7, Perp, Pgap4, Piezo2, Pitx2, Pkdcc, Plod2, Plxdc2, Podxl, Pou3f1, Ppp1r16b, Ppp4r4,
Prom1, Prrg1, Prtg, Ptchd1, Rasef, Rbms1, Rhobtb3, Rnd3, Rnf128, Rnf217, Rpl17-ps10, Rpl9-ps6, Rps23rg1, Rsph3a, S100a10, Samd4, Sdc1, Sema3c, Sema6a, Serpinh1, Sertad4, Setd7, Sfn, Sh3bgrl, Shroom2,
Simc1, Slc16a3, Slc1a4, Slc25a24, Slc30a4, Slc39a8, Slc40a1, Slitrk5, Smarce1-ps1, Soat1, Spata6, Ssbp3, St7, Stx7, Stxbp6, Sycp3, Syt1, Tagln, Tead3, Tent5a, Thbs1, Timp3, Tmem38b, Tmem47, Tmem9,
Tmx1, Tnfrsf12a, Tnfrsf19, Tpbg, Tpm1, Tpm2, Tpm4, Trim56, Trim67, Triqk, Tspan6, Tspan7, Tubb6, Twist1, Txndc12, Vcl, Vldlr, Wls, Xkr4, Zbed6, Zdhhc2, Zfp185, Zfp800, Zfp85, Zyx

Study: GSE81799
